# Ranolazine_NCI-H1792

Organism: Homo sapiens
Source: Harmonizome dataset Tahoe Therapeutics Tahoe 100M Perturbation Atlas
Set type: drug perturbation
Association: gene-drug perturbation associations by differential expression of gene following drug perturbation
Measurement: gene expression by RNA-seq

Ranolazine perturbation in NCI-H1792 cell line (Tahoe Therapeutics)

Increased expression (100):
AKAP12, CXCL8, PDE4D, PELI1, SDK1, GPRC5A, ITGA2, NAMPT, GBE1, HIF1A, PCBP2, NRP1, GPAT3, ATP13A3, EFNA5, ITPR1, APBB2, MEF2A, ZEB2, SIK3, ITGAV, MTSS1, FAM13A, RBPJ, UBA6,
TFPI2, NGLY1, RUNX2, RICTOR, MAP4K4, HAS2, KTN1, TRIO, CHD1L, TANC2, CDH13, HIPK2, RNF145, PTPN12, AGAP1, PIAS2, SRGAP1, ADD3, NFAT5, PHLDA1, RPS6, AGFG1, RPS12, SETD5, NAV2,
RBMS3, PTK2, PRELID2, AKAP13, MMAB, ESYT2, JARID2, DAB2, UGP2, UGCG, VEGFA, KDM2A, ITGB3, IL6ST, ZNRF1, ZNF292, SLC7A2, ZNF638, RAB27B, PAG1, KMT2C, SS18, HELZ, FMNL2, JMJD1C,
SECISBP2L, PPFIBP1, RBMS1, ITCH, PARP8, YEATS2, OXR1, DUSP5, GOLGA4, TFPI, B2M, WAC, ARHGEF12, PPP3R1, TMEM165, EPS8, SKIC3, ATP11B, DOCK5, ANTXR2, PRRC2C, CDCP1, RAI14, DTNA, ANGPTL4

Decreased expression (100):
- CD44 (CD44 molecule (IN blood group))
- HSPA5 (heat shock protein family A (Hsp70) member 5)
- ABL2 (ABL proto-oncogene 2, non-receptor tyrosine kinase)
- OSMR (oncostatin M receptor)
- NCOA7 (nuclear receptor coactivator 7)
- HSP90B1 (heat shock protein 90 beta family member 1)
- NTN4 (netrin 4)
- NHS (NHS actin remodeling regulator)
- RBM39 (RNA binding motif protein 39)
- LOX (lysyl oxidase)
- EGR1 (early growth response 1)
- SIPA1L1 (signal induced proliferation associated 1 like 1)
- CD55 (CD55 molecule (Cromer blood group))
- VCL (vinculin)
- FAM20C (FAM20C golgi associated secretory pathway kinase)
- MYC (MYC proto-oncogene, bHLH transcription factor)
- FN1 (fibronectin 1)
- DDIT3 (DNA damage inducible transcript 3)
- TNNC1 (troponin C1, slow skeletal and cardiac type)
- EXT1 (exostosin glycosyltransferase 1)
- ZSWIM6 (zinc finger SWIM-type containing 6)
- GAPDH (glyceraldehyde-3-phosphate dehydrogenase)
- NEDD4L (NEDD4 like E3 ubiquitin protein ligase)
- BLZF1 (basic leucine zipper nuclear factor 1)
- IER3 (immediate early response 3)
- RAD51B (RAD51 paralog B)
- SEMA3A (semaphorin 3A)
- ARIH1 (ariadne RBR E3 ubiquitin protein ligase 1)
- GLCCI1 (glucocorticoid induced 1)
- ARF4 (ARF GTPase 4)
- EZR (ezrin)
- CSGALNACT1 (chondroitin sulfate N-acetylgalactosaminyltransferase 1)
- LOC102724023 (glutamine amidotransferase class 1 domain containing 3B)
- IL1R1 (interleukin 1 receptor type 1)
- JUN (Jun proto-oncogene, AP-1 transcription factor subunit)
- STAT1 (signal transducer and activator of transcription 1)
- EHBP1 (EH domain binding protein 1)
- RABGEF1 (RAB guanine nucleotide exchange factor 1)
- FOSB (FosB proto-oncogene, AP-1 transcription factor subunit)
- GLIPR1 (GLI pathogenesis related 1)
- HDLBP (high density lipoprotein binding protein)
- COL12A1 (collagen type XII alpha 1 chain)
- ZNF804A (zinc finger protein 804A)
- RAB1A (RAB1A, member RAS oncogene family)
- GOLGA3 (golgin A3)
- FOS (Fos proto-oncogene, AP-1 transcription factor subunit)
- MYO10 (myosin X)
- BRIP1 (BRCA1 interacting DNA helicase 1)
- RNF24 (ring finger protein 24)
- RAB5A (RAB5A, member RAS oncogene family)
- EXOC4 (exocyst complex component 4)
- ATP2B1 (ATPase plasma membrane Ca2+ transporting 1)
- AADAC (arylacetamide deacetylase)
- PALM2AKAP2 (PALM2 and AKAP2 fusion)
- YBX3 (Y-box binding protein 3)
- IQGAP1 (IQ motif containing GTPase activating protein 1)
- DDX5 (DEAD-box helicase 5)
- HEG1 (heart development protein with EGF like domains 1)
- AOPEP (aminopeptidase O (putative))
- MORF4L2 (mortality factor 4 like 2)
- YME1L1 (YME1 like 1 ATPase)
- ERN1 (endoplasmic reticulum to nucleus signaling 1)
- SERPINB9 (serpin family B member 9)
- SP100 (SP100 nuclear body protein)
- MAP1B (microtubule associated protein 1B)
- SEC31A (SEC31 homolog A, COPII component)
- HNRNPC (heterogeneous nuclear ribonucleoprotein C)
- RALY (RALY heterogeneous nuclear ribonucleoprotein)
- HM13 (histocompatibility minor 13)
- CANX (calnexin)
- NFKBIZ (NFKB inhibitor zeta)
- ASPH (aspartate beta-hydroxylase)
- GFPT2 (glutamine--fructose-6-phosphate transaminase 2)
- PTGS2 (prostaglandin-endoperoxide synthase 2)
- GPC6 (glypican 6)
- INPP4B (inositol polyphosphate-4-phosphatase type II B)
- PPP1R10 (protein phosphatase 1 regulatory subunit 10)
- CALU (calumenin)
- AHNAK (AHNAK nucleoprotein)
- NABP1 (nucleic acid binding protein 1)
- RAB7A (RAB7A, member RAS oncogene family)
- ARL6IP1 (ARL6 interacting reticulophagy regulator 1)
- TXLNG (taxilin gamma)
- H1-0 (H1.0 linker histone)
- MBNL1 (muscleblind like splicing regulator 1)
- HERC4 (HECT and RLD domain containing E3 ubiquitin protein ligase 4)
- GNAI3 (G protein subunit alpha i3)
- HBP1 (HMG-box transcription factor 1)
- BPTF (bromodomain PHD finger transcription factor)
- ATM (ATM serine/threonine kinase)
- GRIK5 (glutamate ionotropic receptor kainate type subunit 5)
- LRMDA (leucine rich melanocyte differentiation associated)
- IMMP2L (inner mitochondrial membrane peptidase subunit 2)
- SOS1 (SOS Ras/Rac guanine nucleotide exchange factor 1)
- OS9 (OS9 endoplasmic reticulum lectin)
- SQSTM1 (sequestosome 1)
- KDM3A (lysine demethylase 3A)
- KYNU (kynureninase)
- IFRD1 (interferon related developmental regulator 1)
- AVIL (advillin)
